Organism: Mus musculus
Source: Enrichr library HDSigDB Mouse 2021
Set type: gene signatures collected for Huntington's disease research
Resource: https://www.hdinhd.org/

Genes (73):
Lrrn1, Pcdh8, Hs6st2, Klhl14, Med14, Arl2bp, Nap1l3, Sat1, Atp11c, Bnipl, Pcdh18, Tnfrsf19, Nup62cl, Fbxo17, Hapln1, Drc4, Ccn3, Anxa9, Tspan6, Ndufaf7, Lhfpl4, Shisa3, Sms, Lamp5, Ripor2,
Cbln1, Ofd1, Pir, Reps2, Zbtb9, Gabrp, Psmd10, Uty, Golga2, Pkib, Pola1, Iftap, Hand1, Paqr6, Sox21, Lemd1, Gna14, Gucy2c, Klhl4, Pls3, Rps4x, Polr1c, Igdcc4, Mpzl2, Slitrk3,
Cask, Plp1, Nhs, Ccdc160, Cdh6, Prrg1, Pudp, Grpr, Prkab1, Meis2, Amh, Tigd5, Kdm6a, Ctps2, Efna1, Ugt3a2, Zfp2, Isoc1, Pard6g, Ap1s2, Firre, Ocrl, Morf4l2

Set: Genes Up-Regulated In Friedreich Ataxia iPSCs Expression Vs Control iPSCs GSE22651
Study: GSE22651
